# BRD-K07508147

Organism: Homo sapiens
Source: Harmonizome dataset LINCS L1000 CMAP Chemical Perturbation Consensus Signatures
Set type: small molecule perturbation
Association: gene-small molecule associations by differential expression of gene following small molecule perturbation
Measurement: gene expression by L1000 assay

Increased expression (5):
- CIAO3 (cytosolic iron-sulfur assembly component 3)
- SIRT3 (sirtuin 3)
- SLC52A1 (solute carrier family 52 member 1)
- OPRL1 (opioid related nociceptin receptor 1)
- CHRNA2 (cholinergic receptor nicotinic alpha 2 subunit)

Decreased expression (7):
- PGAM1 (phosphoglycerate mutase 1)
- GAPDH (glyceraldehyde-3-phosphate dehydrogenase)
- MYCN (MYCN proto-oncogene, bHLH transcription factor)
- RAP2C (RAP2C, member of RAS oncogene family)
- XIC (X chromosome inactivation center)
- PSKH1 (protein serine kinase H1)
- CELF3 (CUGBP Elav-like family member 3)
